Component Med13 Zygotic Postimplantation GSE90710 1
Mus musculus, Enrichr library RNAseq Automatic GEO Signatures Mouse

Study: GSE90710
Set type: genes differentially expressed between conditions of a GEO RNA-seq study

Up-regulated or higher (250):
Arhgap20, Tacc2, Tubg2, Fndc3a, Hif3a, Rph3al, Mark4, Abca9, Myo5b, Cntnap1, Nop10, Gsdmc2, Cdc25b, Ifitm3, Htr5a, Pkd2l2, Slc9a1, Pdia4, Psen1, Or10ad1c, Orc5, Sod1, Tle6, Lamb3, Gphn,
Plekhg1, Plce1, Pbx2, AU015836, Wee2, Gm16328, 4933415A04Rik, Gm21542, Psg20, Tada3, Scmh1, Clvs1, Rpl39l, Tstd1, Gpi1, Ets2, Sin3a, Gal3st1, Prkaca, Wasf2, Pik3cd, Fam217a, Ing3, Nup214, Zfp108,
Ireb2, Ifit1, Dazl, Chrac1, Scg3, Arhgef39, Esrp1, Zfp750, Tesc, Btbd2, Pknox2, Arl4d, Bcl2l10, Rbpms2, Sfi1, Esr2, Ckb, Phc2, Polr2g, Gdi2, Phf1, Tbx19, Gm21940, Gm37619, AI481877,
Chsy1, Pla2g4c, Zbed3, Hmgcs1, Gm12183, Efcab6, Champ1, Egfr, CAAA01202134.1, Mapk3, Acot3, Ctdspl, Mbd5, Sult2a4, Pnrc1, Gdf9, Gpr68, Cox10, Nlrp4a, Ikzf4, Icosl, Bach2, Klhdc3, Trappc9, Gm7694,
Klhl6, Abhd4, Sulf2, Mrtfb, Vrtn, Patl1, Rassf5, Syngap1, Nlrp4c, Psmf1, Rpl23a-ps4, Stt3b, Krt88, Mindy1, Nudt7, Entpd7, Timm8a2, Gm44134, Spry4, Tnrc6c, Prdx2, Snx12, Nlrp4e, Vamp4, Fbxo16,
Cep164, Klhl13, Tbx4, Otx1, Fgd6, Msantd5f8, GM10478, Epb41l4a, Zcchc8, Gemin8, Dnah8, Entpd1, Dclk2, Oosp1, 2310061I04Rik, D6Ertd527e, Zc3h12d, Tfap2e, Drc11, Zfhx3, Nlrp4b, Olfml3, Riok1, Calr, Nlrp4g,
Suox, Myo1e, Myo16, Gm9131, Ptov1, Ccdc92, Smchd1, Polm, Bmp15, Stat4, Carmil1, Naa11, RP23-323L3.7, Scyl2, Cobll1, AI314180, Arhgap22, Gtf2f2, Nlrp5, Srgap1, Wdr76, Dennd1a, Tox2, Ccnjl, Ccni,
Nek10, Ywhag, Sorbs2, Tmem232, Tcl1, Bnc2, Rgs3, Jazf1, Fam133b, Upp1, Creb3l4, Dusp7, Lrrc49, Poc1b, Bri3, Mmp19, Zfp352, Lcmt1, Smco4, Tdrp, Dlgap2, Tmem108, Lrrc37a, Mfrp, Eif4e1b,
Pla2g6, Tet3, Mfap2, Trabd2b, Bivm, R3hdm4, Pld1, Tent2, Hmga1b, Rnf26, Rnf123, Gm38086, Oacyl, Mark2, Gorasp2, Gpn2, Chd4, Ncstn, Sebox, Vps13c, Nr2e1, Mansc1, Trim60, Ywhaz, Fetub,
Usp30, Maea, Zfp608, Suz12, Tshz1, Mest, Rfx5, Ybx2, Stard13, Msantd5f7, Gm11543, Fkbp1a, Parp12, Gyg1, Dgkk, Tdpoz3, Clasp1, Gm16560, Slc5a11, Txnip, Csf1, Tmem92, Med15, Smagp, G6pdx

Down-regulated or lower (250):
Ankle2, Plpp3, Thap4, Neto2, Ciita, Bdp1, Rab11fip1, Lrrc58, Sox11, Rnf168, Lsm2, Ube2q2, Gm17067, Cct8l1, Zfp977, Cbfb, Itgb1, Atxn7, Mixl1, Uap1l1, Smc3, Lin52, Prpf4b, Piwil2, Mrpl36,
Npl, Dhx15, Zmym5, Mysm1, Tnks2, Impa2, Serinc3, Rbm28, Pxk, Kctd12, Rcor2, Oga, Fosl2, Atl2, Sacm1l, Nr1d2, Zfp36l2, Tmem186, Pfkfb3, Ostm1, Gm21769, Mex3b, Scaf11, Dedd2, Tent4b,
Gm14400, Tmppe, Rnf103, Sfn, Qki, Gm14416, Set, Ypel2, Gm42927, Cdc14b, mt-Nd2, Sgpp1, Srek1, Cdc45, Bach1, Cip2a, Pnisr, Zbtb1, Ago2, Mcph1, Gsr, Tmem64, Sltm, Sox21, Dusp1,
Mat2b, Cmah, Cpsf6, Purb, Fbxl3, Slmap, Gpkow, Zbtb7a, Qdpr, Tmem214, Ercc6, Med14, Zyg11a, Tmem70, Cep170, Katna1, Ewsr1, H1f4, Lemd3, Utp20, Crtap, Pdcd10, Hk2, Bri3bp, Ecsit,
Frat2, Naf1, Larp1, Nek2, Chic1, Galk1, Ing2, Apaf1, Polr1g, Myef2, Usp29, Sos1, Gpatch2, Acsl4, Arl8b, Nr5a2, Hsp90aa1, Kdm3a, Cers2, Wdr81, Gucy2e, Gm7334, Psmg3, Ramac, Cacybp,
Xpot, Asb6, Rcor1, Zfp239, Cpeb2, Lamp1, Bmpr1a, Chml, Ola1, Senp6, Tead4, Marchf7, Hsf2, Chchd4, Flvcr2, Actr6, Nt5c, Nup85, mt-Nd4l, Etnk1, Pwp1, Kpna1, Gm2381, Itch, Rtn4,
Gsk3b, Clpx, Prkacb, Fbxo30, Bex1, Slc25a36, U2surp, Aebp2, Marveld1, Gnl3l, Fnip1, Cbll1, Magt1, Tnpo1, Kpna4, Pex19, Cdc27, Nfyb, Foxe1, Sox15, Usp14, Tcea1, Tob1, Proser1, Etaa1,
Rfwd3, Bpnt2, Pigx, BC030336, Slc49a4, Gm20939, Smarca5, Ung, Igf2r, Trp53bp1, Baz1a, Trib1, Zfp770, Lcorl, Rbm27, Otud1, Pank3, Borcs6, Traf5, Gorasp1, Klhl24, Aurka, Tle4, Fut9, Trim33,
Ppig, Dtl, Hnrnpll, Pdzd8, Zfp385c, Zfp626, Tasor, Kctd9, Dlg3, Irf2bp2, Snx1, Pcgf1, Tax1bp1, Nr1d1, Tomm70a, Zbtb2, Gemin5, Pfn1, Rflnb, Zfp644, Dnajc7, Irf2bpl, Vcf2, Eif5b, Crebrf,
Mpc1, Usp33, Shbg, Prdx3, Zbtb11, Fam120a, Psma5, mt-Nd5, Zc3hav1l, Sec63, Arhgap11a, Pus7, Cth, Dppa2, Gnl2, Castor1, Igfbp3, Zbtb6, Nxf2, Tent5a, Tcp11l2, Zmpste24, Arid4b, Slc35a3, Skp2
